Gene list: MGS1202 Murine age2to3mo soleus calpain3 KO C3KO v WT GSE33931
Species: Mus musculus
Database: Enrichr library SysMyo Muscle Gene Sets
Study: GSE33931
Set type: genes differentially expressed in disease samples or models against controls
Resource: http://sys-myo.rhcloud.com/

Down-regulated or lower (130):
Itgb2, Pkig, Efhd2, Hsph1, Csn1s2b, Bdh1, Rbm3, Dusp22, Pde3b, Wfdc17, Ahsa2, Bcs1l, Arfgap3, Fxyd5, Tubgcp4, Ndufaf1, Fcer1g, Jdp2, Dstn, Alkbh6, Slc3a2, Ciao2b, Asns, Hp, Dnajb2,
Ndrg4, Clu, Oxct1, Fbxo33, Alox5ap, Pnp, Cd1d1, Ms4a6b, Hexa, Nr4a2, Cdh22, Cep44, Zfp944, Adipoq, Gpatch1, S100a13, Ttll1, Pcx, Afg1l, Cd68, Ccdc85b, Mga, Med9, Krtcap2, Mkks,
Plekhf1, Msrb1, Mapda, Mthfd2, Capn3, Arfgef2, Psmd8, Pf4, Zfp593, Aga, Zfp994, Gusb, Enc1, Ctla2a, Zfp948, Dmkn, Egln3, Snf8, Mrps12, Fsaf1, Amacr, Avpi1, Lgals3, Ncdn, Ccdc32,
Pon1, Col8a1, Spsb3, Actr3b, Rpl36a, Zmym1, Uchl1, Rsrp1, Ctla2b, Cdc50b, Ifi27l2a, Dmxl2, Mettl23, Serinc3, Adig, Ywhab, Fgf7, Tfb1m, Cacybp, Cd163, Lgals4, Nherf4, Atf3, S100a6, Rab21,
Zfp809, Cfd, Niban1, Htatip2, Taf11, Abcg2, Ppip5k1, Carhsp1, Ppbp, Cilp, Cfap119, Ctu1, Sgk1, Mrpl43, Pdgfrl, Kat14, Tob2, Panx1, Dct, Irx3, Ndel1, C3ar1, Fcgr3, Nudt18, 1110046J04Rik,
Sec23b, Prg4, Ech1, Rgcc, Mrap
